Tegafur
Homo sapiens, Enrichr library LINCS L1000 Chem Pert Consensus Sigs

Set type: genes differentially expressed after treatment with a drug or compound
Resource: https://maayanlab.cloud/sigcom-lincs/#/Download

Up-regulated or higher (250):
ABCD3, ABHD3, ACAA1, ACSL4, ACSL5, ACTA2, ADIRF, AGR2, AGT, AK1, AKR1C3, ALB, ALDH5A1, ALOX5AP, ANPEP, ANXA1, ANXA3, AP3S1, APOBEC3A, AREG, ARMCX1, ARMCX6, ASCL1, ATP1A2, BCL2A1,
BEX1, BEX3, BEX4, BID, BPI, BST1, BTBD3, C1GALT1, CAMP, CASP2, CCK, CCN2, CCNB1, CCND2, CCNE1, CDKN1A, CDKN1B, CDS2, CEACAM1, CEACAM6, CEACAM8, CEMIP, CFB, CFH, CGRRF1,
CHI3L1, CLC, CLDN10, CLDN7, CLIC5, CLTB, COMMD4, COMP, COX7A1, CP, CPA3, CRK, CRLF1, CRYAB, CXCL5, CXCL8, CYBA, DACT1, DAPK1, DCK, DDAH1, DDX3Y, DEFA4, DEFB1, DHFR,
DHRS2, DNAJB6, EEF1A2, EFHD1, EIF1AY, EIF5A, ELANE, ENC1, ENPP4, EREG, EVI2A, F5, FAP, FBXO2, FCGR3B, FOXC1, FPR1, FXYD3, GABRP, GALNT1, GALNT3, GALNT6, GAMT, GCA, GFAP,
GGH, GINS2, GMDS, GPRC5A, GPX1, GSTO1, GTPBP8, HBD, HERC6, HP, HPGD, HSPA14, HSPA8, HSPB8, ICA1, IFI27, IFI44, IFI6, IFIT1, IFIT3, IFIT5, IFITM2, INHBA, INPP4B, IPO13,
ISG15, ITIH2, KDM5D, KLK10, KLK11, KLK5, KLK6, KRT19, KRT23, LCN2, LIPA, LSM1, LTBP1, LTF, LY96, LYPLA1, MAD2L1, MAMLD1, MAP1A, MAPK13, MCCC2, METRN, MICAL2, MLC1, MPO,
MT3, MUC16, MUC5B, MX1, MYBPC1, MYL12B, NAT1, NDP, NFATC3, NINJ2, NME4, NSA2, ORM1, OXA1L, P4HTM, PCLAF, PCMT1, PCNA, PDE4DIP, PDZD8, PFDN4, PLAUR, PLK2, PLSCR1, POLR2I,
POSTN, PPBP, PRR15L, PRTN3, PSMB5, PSTPIP2, PTN, PXMP2, RAB11FIP1, RASSF2, RBBP8, RBM3, RFC2, RGCC, RGS2, RIN3, RNASET2, RPA3, RPIA, RPP38, RPS27L, RPS4Y1, RTP4, S100A12, S100A6,
SCGB1D2, SCGB2A1, SELENOT, SELENOW, SERPINA1, SERPINA3, SERPINA5, SKP1, SLC34A2, SLC44A4, SLPI, SMAD7, SNRNP25, SPATA20, SPIN1, SPINK1, SST, ST6GALNAC2, STC2, STMN4, SUMO3, SYNC, TAGLN, TESC, TF,
TFR2, THBS2, TIPIN, TM4SF1, TMEM14A, TMPRSS3, TNFAIP6, TP53I3, TPSAB1, TPSB2, TRIAP1, TRIM22, TSPAN1, TSPAN6, TSPAN8, TXNL1, TYMS, UCHL1, VASP, VPS72, WDTC1, WFDC2, ZMAT3, ZNF365, ZNF91

Down-regulated or lower (246):
FABP4, CXCL9, TPTE, COL7A1, SERPINI1, S100A10, NANOG, DACH1, STON1, MBNL2, COLEC12, PDGFRL, DMD, ITPR1, GBP2, DLK1, OFD1, ADCY1, LRP4, HSD11B1, DIAPH2, PLPP1, VLDLR, NPIPB3, HOXC6,
MATN2, TLE4, IGFBP2, WWOX, CCR7, EXT2, COL4A6, SRGAP2, AUTS2, HUWE1, SMC1A, GANAB, ADRA2A, CPM, CSF1R, CDKN1C, BST2, EPHB2, PBX1, ATP6V1D, LEF1, TMEM45A, PIR, TSPAN4, SRD5A1,
MAP3K5, MAN1C1, UBE2C, NUSAP1, SLIT2, WNT4, LMO3, MICAL1, IGSF3, LIMCH1, GNG12, SVEP1, COBLL1, BCHE, SQSTM1, TBC1D1, ENPP2, PLXNA2, TFAP2C, GSTA4, LPP, MAGEF1, CDC20, CLCA2, SIDT2,
ATP1B3, RRAS2, PLAT, HS3ST3A1, PHKA1, NADK, IKZF1, MAGEA6, FBXL12, NCAM1, SRPX, ELF5, AKT3, CHN1, RPS6KA5, SCD5, PEG10, TTC17, KANK1, COL4A5, MAGEA3, COL9A3, PMEL, PCSK1, HLA-DRA,
IGF2BP3, ANKS1A, TNIP1, FAM184A, FGF13, PDZD2, NOTCH2, IGFBP5, LAMB1, DST, SOX11, MAGEA12, CXCL14, GPNMB, ENPEP, MAPKAPK2, TBX3, FZD6, PIK3C2B, TGFBR3, GATA6, GRB14, MAGEA1, TFPI, C1R,
NDRG1, ARG2, CRKL, APOD, SCPEP1, RAD23B, ALDH1A2, KIF20A, TNFSF10, PDCD4, LAMC1, JADE2, CTSV, HLA-DQA1, KIF14, HLA-DPB1, AOX1, LAMA4, PDK4, ASPM, MAFB, NID1, OSR2, NETO2, HLA-DPA1,
AKR7A2, PGD, VAT1, HLA-DRB1, P3H2, SNX10, PDE2A, RAB38, HIVEP1, SSBP2, UST, RBPMS, DNAJC1, CDK19, SMCO4, TSPAN7, IRS2, DNAJC12, CD302, NBEA, ATAD2B, CYCS, NAV2, NBPF10, TKTL1,
DCLK1, SETBP1, UVRAG, C7, CENPF, S100A8, PCCA, EVC, CYP39A1, SHROOM2, CD55, ODC1, VIM, NMU, CCDC86, ROR2, KLF11, PIK3CD, COL18A1, FGL2, PHGDH, CD3D, MAOA, MITF, PLTP,
ADGRG6, ST3GAL5, PDE3B, IRF8, NEK2, BLNK, F13A1, CCL19, PRPF19, PTTG1, CTSC, FAM13A, PLA2G2A, SLC19A2, EGR1, CEP70, PRAME, VEGFA, SYCP2, IMPA2, AQP3, TPP1, LYST, GNAS, DOCK9,
ADGRA3, NAMPT, PSAT1, FCGBP, PBX3, FRY, SFRP1, RRP12, DEGS1, SLC3A1, ROBO1, OGDH, NOTCH2NLA, MID1, FN1, IGFBP4, DDX3X, PDZRN3, RABEP2, CRYBG1, ABCC5
